Gene list: CPC015 A375 6H-eplerenone-10.0
Species: Homo sapiens
Database: Enrichr library LINCS L1000 Chem Pert
Set type: genes differentially expressed after treatment with a drug or compound
Resource: https://clue.io/

Up-regulated or higher (55):
AASS, ABCC6, ABCC8, ACO2, ADCK2, ALDH9A1, ALDOA, ALG8, APOBEC3A, ARHGAP28, ASB4, BHMT2, BMAL1, CCKBR, CCNB2, CENPS, CEP76, CLEC1B, COL4A1, CPD, CYP1A2, DNMT1, DTNA, EPS15, EPS8L2,
F7, FLJ42627, HAVCR1, HERC6, HNF4A, ITPKA, KCNQ1, KLHL27, KLK8, KPNB1, KRT18, LAG3, LMX1B, MPP3, NFIL3, NR0B1, NR0B2, NUDT7, PAX4, PLCE1, PLEKHH3, PLSCR2, PPP1CA, PRPF18, PRY,
SFRP1, SLC29A1, TAFAZZIN, ZNF10, ZNF365

Down-regulated or lower (46):
- NFE2L2 (NFE2 like bZIP transcription factor 2)
- IL1B (interleukin 1 beta)
- DDX19A (DEAD-box helicase 19A)
- B2M (beta-2-microglobulin)
- ANO10 (anoctamin 10)
- CDC14A (cell division cycle 14A)
- AGK (acylglycerol kinase)
- ASIC2 (acid sensing ion channel subunit 2)
- IGHM (immunoglobulin heavy constant mu)
- ALDH7A1 (aldehyde dehydrogenase 7 family member A1)
- DNAJC6 (DnaJ heat shock protein family (Hsp40) member C6)
- GOLGB1 (golgin B1)
- DERA (deoxyribose-phosphate aldolase)
- APEH (acylaminoacyl-peptide hydrolase)
- CASKIN2 (CASK interacting protein 2)
- API5 (apoptosis inhibitor 5)
- CD6 (CD6 molecule)
- IGFBP2 (insulin like growth factor binding protein 2)
- NR1H2 (nuclear receptor subfamily 1 group H member 2)
- CYSLTR2 (cysteinyl leukotriene receptor 2)
- HLF (HLF transcription factor, PAR bZIP family member)
- DIDO1 (death inducer-obliterator 1)
- CYP2A6 (cytochrome P450 family 2 subfamily A member 6)
- ABHD5 (abhydrolase domain containing 5, lysophosphatidic acid acyltransferase)
- DYRK1B (dual specificity tyrosine phosphorylation regulated kinase 1B)
- CD7 (CD7 molecule)
- CHRNG (cholinergic receptor nicotinic gamma subunit)
- GGCX (gamma-glutamyl carboxylase)
- CXCR1 (C-X-C motif chemokine receptor 1)
- NNT (nicotinamide nucleotide transhydrogenase)
- CREBL2 (cAMP responsive element binding protein like 2)
- IGFBP1 (insulin like growth factor binding protein 1)
- LINC00588 (long independently transcribed non-coding RNA 588)
- BABAM2 (BRISC and BRCA1 A complex member 2)
- CEP135 (centrosomal protein 135)
- AKR1C1 (aldo-keto reductase family 1 member C1)
- AFF1 (ALF transcription elongation factor 1)
- FAM163A (family with sequence similarity 163 member A)
- ANK2 (ankyrin 2)
- ZNF83 (zinc finger protein 83)
- HSPH1 (heat shock protein family H (Hsp110) member 1)
- EGOT (eosinophil granule ontogeny transcript)
- B9D2 (B9 domain containing 2)
- HCN2 (hyperpolarization activated cyclic nucleotide gated potassium and sodium channel 2)
- GYS1 (glycogen synthase 1)
- ASAP3 (ArfGAP with SH3 domain, ankyrin repeat and PH domain 3)
